# GSE101239 5 V 1 VALPROIC ACID MOUSE

Organism: Mus musculus
Source: Enrichr library RummaGEO DrugPerturbations 2025
Set type: genes differentially expressed after treatment with a drug or compound
Resource: https://rummageo.com/

Up-regulated or higher (633):
Abcc9, Abcg1, Abhd12, Abhd2, Abr, Acadm, Acbd5, Ace2, Ackr3, Acsl3, Acsl6, Acss1, Actr10, Adap2, Adgra2, Adgrf5, Adgrl4, Adhfe1, Adora1, Afap1l2, Ahnak, Akap8, Aldh2, Aldoc, Amotl2,
Anapc2, Ankrd28, Ano1, Ano4, Anpep, Anxa7, Apoe, Apold1, App, Appl2, Arhgap29, Arhgap31, Arhgef19, Arhgef28, Arhgef6, Arl5c, Arl6ip5, Armh4, Arrdc3, Arsb, Art3, Asap1, Asb13, Asic4, Asrgl1,
Ass1, Atad1, Atp1b2, Atp2a3, Atp6v1d, Axl, B3gnt2, Baalc, Bambi, Baz2b, Bclaf1, Bcor, Bgn, Bmp5, Brinp3, Bsg, Btd, C1ql1, C1qtnf2, C1qtnf7, Ca2, Cables1, Cacng4, Calcrl, Cald1,
Calu, Casq2, Cbx7, Ccnd1, Ccnd2, Cd164, Cd34, Cd81, Cd83, Cd9, Cdh19, Cdh5, Cdk6, Cdkn1b, Cdo1, Cers5, Cfap69, Cfap96, Cfh, Chst11, Chst5, Cldn12, Cldn5, Clk1, Clk4,
Clmn, Clu, Cnksr3, Cnot4, Cntn1, Cobl, Cobll1, Col11a2, Col1a2, Col8a1, Comt, Cpe, Crebrf, Cryab, Csmd3, Cspg4, Cspg5, Ctnna1, Ctsa, Ctsd, Ctsf, Ctss, Cx3cl1, Cyp46a1, Cyp4v3,
Daam2, Dcdc2a, Ddhd1, Ddx5, Degs1, Dgka, Dgkb, Dhrs7, Dhtkd1, Dipk1c, Dkk3, Dlgap1, Dnaaf9, Dnajb1, Dnajc15, Dnase1l1, Dock6, Dock9, Dpf2, Drd3, Dst, Dtna, Dusp1, Dync2h1, Eci1,
Edil3, Edn3, Efhd2, Egr1, Lbp, Eif4b, Eif5b, Elavl4, Emc7, Emcn, Eml5, Endod1, Enpp5, Eomes, Epas1, Hlf, Epn2, Erbb3, Ermn, Esyt1, Etnppl, Evc2, Faim2, Fam107a, Fam110d, Fam177a,
Fam3c, Fbxo3, Fbxo7, Fcgrt, Fcho2, Ferry3, Filip1l, Fkbp3, Flt1, Flt3l, Fmn2, Fn1, Fnbp1, Fnip1, Fosb, Foxc1, Foxd1, Foxf2, Foxp4, Fuca2, Fxyd5, Fzd6, G0s2, Gaa, Gabrb1,
Galnt3, Gatm, Ggta1, Gjc3, Gldc, Gli1, Gltp, Gm2a, Gnao1, Gng11, Gns, Golim4, Gpatch8, Gpc5, Gpcpd1, Gpld1, Gpm6a, Gpnmb, Gpr155, Gpr37, Gpr37l1, Gprc5b, Gpt2, Gria3, Gria4,
Grin3a, Grk3, Gsap, Gsn, Gsx1, Gucy1a1, Gucy1b1, H1f2, H3c13, H6pd, Helz2, Herc6, Heyl, Hif3a, Hip1r, Hsd17b11, Hsp90aa1, Hspa1a, Hspa2, Hspa4l, Hspb1, Htra1, Icosl, Id4, IFI27L2,
Ifit2, Ifngr1, Igf2, Il18, Il1rap, Il34, Immt, Insyn2b, Ints6l, Iqgap1, Islr, Isyna1, Itga9, Itgav, Itih3, Itih5, Itm2b, Itm2c, Itpk1, Itpr1, Itpr2, Itpripl2, Itsn2, Jam3, Jcad,
Jun, Kank1, Kcnip3, Kcnj10, Kcnj16, Kcnj8, Kctd4, Khnyn, Kifbp, Klf9, Klhdc8b, Lad1, Lama2, Lamc1, Lamp2, Laptm4a, Laptm4b, Ldhb, Lgals3bp, Lgals8, Lgi1, Lhfpl3, Lima1, Lims2, Lix1,
Lpcat2, Lrp1, Luc7l2, Luzp2, Ly6e, Lypd1, M6pr, Man2b2, Map2k1, Map7, Map7d2, Mars2, Matn4, Mbnl1, Mdga2, Mdm4, Megf11, Meox1, Mertk, Mettl3, Mgll, Mkln1, Mlxipl, Mmrn2, Mnmip1,
Mobp, Mphosph8, Mrtfa, Msn, Psap, Mtmr10, Mtnr1b, Myadm, Myh7b, Myh9, Myl9, Mylk, Naaa, Naga, Nbeal1, Ncald, Nceh1, Ndrg2, Negr1, Nek7, Nelfe, Neu4, Nfe2l2, Nfu1, Nnat,
Nostrin, Notch2, Notch3, Npas4, Cnp, Nptn, Nr1d2, Nr1h3, Nr3c1, Nrxn1, Nrxn3, Ntn1, Ntn4, Ntrk2, Ntsr2, Nupr1, Nwd1, Nxph1, Odad1, Odc1, Olfm2, Olig1, Olig2, Omg, Opalin,
Ophn1, Ostf1, P2rx6, P2ry1, P2ry14, P4ha1, Padi2, Pakap, Pald1, Parp4, Parp8, Parp9, Pcmtd2, Pcp4, Pcsk2, Pcsk6, Pde8a, Pde8b, Pdgfb, Pdgfra, Pdlim5, Pdpn, Pdzd2, Pecam1, Per2,
Perp, Pgap6, Ggt1, Pglyrp1, Phactr2, Phldb1, Phldb2, Phyh, Pik3ip1, Pip4k2a, Pitpnm2, Pla2g7, Pla2r1, Plaat3, Plcl1, Pld1, Plekha2, Plekhb1, Plekhg3, Pllp, Plp1, Plpp3, Pls3, Plxdc2, Plxnb3,
Pnpla7, Polr3c, Ppfibp1, Ppfibp2, Ppp1r1b, Ppt1, Prdx1, Prdx5, Prelp, Prex2, Prim1, Prnp, Pros1, Prpf3, Prrt2, Prune2, Prxl2a, Psme2, Ptgds, Pth1r, Ptk2b, Ptpn22, Pttg1, Pttg1ip, Pxdc1,
Qpct, Ramp1, Ranbp2, Rarg, Rasgrf1, Rasgrp2, Rasgrp3, Rbm39, Rbpjl, Rbpms, Rcn3, Rem1, Rftn2, Rgcc, Rgl3, Rgs20, Rgs3, Rgs4, Rhob, Rida, Rin2, Rnf13, Rnf213, Robo4, Rorc,
Rras, Rsu1, Rtkn, Rtn3, S100a10, S100a16, S100b, S1pr1, S1pr3, Samhd1, Scarf1, Scel, Scg3, Scrg1, Sdc2, Sdc3, Sdc4, Sdha, Sdr42e1, Sec62, Sema3d, Sema3e, Septin4, Septin7, Septin8,
Serinc1, Serinc5, Serpine2, Spp1, Shc4, Shfl, Shisal1, Sirt2, Sirt7, Slc14a1, Slc19a1, Slc1a1, Slc1a2, Slc1a3, Slc20a2, Slc22a4, Slc25a18, Slc33a1, Slc38a11, Slc44a2, Slc4a10, Slc6a13, Slc7a3, Slitrk3, Smarca2,
Smc4, Smc5, Snx19, Snx22, Sorbs3, Sorcs3, Sowaha, Sox1, Sox10, Sox2, Spaar, Sparc, Sparcl1, Spock2, Sqor, Srgn, Srsf5, Sspn, St3gal6, St6galnac5, Stard13, Stard8, Stat1, Stat2, Stx3,
Stxbp3, Sulf1, Sulf2, Susd5, Swt1, Syde1, Syn2, Syne1, Synm, Tbc1d15, Tbc1d31, Tbx3, Tcea1, Tet2, Tfpi, Tfrc, Tgfa, Thrsp, Tial1, Tjp1, Tln1, Tm4sf1, Tmbim6, Tmco1, Tmed10,
Tmed5, Tmed7, Tmem100, Tmem106b, Tmem132b, Tmem176b, Tmem204, Tmem255a, Tmem255b, Tmem47, Tmem59, Tmem9b, Tmx1, Tnfaip1, Tnik, Tnr, Tns2, Tob1, Tpp1, Trh, Trim68, Trpc3, Trpm7, Tspan2, Tspan7,
Tspo, Ttc14, Ttc8, Ttll3, Txndc16, Txnip, Ubqln2, Ugdh, Unc93b1, Usp11, Usp24, Usp35, Usp53, Vcl, Vegfa, Vsir, Vstm4, Vwa1, Vxn, Wfdc1, Wscd1, Xpo1, Xylt1, Yme1l1, Ythdc1,
Zc3hav1, Zcchc24, Zeb1, Zfp366, Zmpste24, ZNF23, Zscan26

Down-regulated or lower (551):
Grp, Dcc, Abhd15, Actg1, Actl10, Actn2, Actn3, Acvr1c, Ada, Adamts12, Adamts8, Adgrb2, Adgrf4, Adgrg2, Adprhl1, Adra1b, Agpat3, Ahnak2, Akr1a1, Alas2, Alx4, Amh, Anapc2, Ankrd34b, Apobr,
Apoc4, Appbp2, Aqp4, Aqp6, Arhgap15, Arhgap21, Arhgap32, Arhgap33, Arhgap35, Arhgef7, Arid1a, Arsj, Asb4, Asb5, Aspg, Atp8b3, Atxn7l3, Atxn7l3b, Auts2, B3gnt4, B4galt2, Bag6, Bahcc1, Barhl2, Barx2,
Bbox1, Bcl7a, Bcl9l, Bhlhe22, Bmp3, Brpf1, Brsk2, Bsn, Btbd17, Bzw2, C3ar1, Cabp7, Cacna1g, Cacna1h, Cacnb3, Calb2, Calr3, Camsap1, Carhsp1, Ca3, Castor2, Cbln2, Ccdc150, Ccdc170, Ccdc78,
Ccn6, Ccng2, Cd160, Cd33, Cd86, Cdc42bpb, Cdh7, Cdh9, Cdk4, Cdk5r1, Cdkn3, Celf2, Celf3, Celf5, Celsr3, Cemip2, Cenpb, Cep170, Cers3, Cfap126, Cfap70, Cfap91, Cfl1, Chchd2, Chd3,
Chmp4c, Chst15, Cic, Cidea, Cimip5, Cldn15, Cldn23, Clec11a, Clstn1, Clstn2, Cnih2, Cntf, Cntn2, Cntn5, Col14a1, Col6a1, Coro2b, Cox7a1, Cox8a, Cpne4, Crabp1, Crhr1, Crip2, Crmp1, Crym,
Csdc2, Csrp2, Ctbp2, Ctxn1, Ctxn3, Cyp11a1, Cyp27b1, Cyp2r1, Cyria, Dach2, Dbn1, Dchs1, Dcx, Ddah2, Deup1, Dkk1, Dkkl1, Dlgap2, Dnaaf11, Dnah14, Dot1l, Dpysl3, Dpysl4, Drd4, Duox1,
Dusp2, Eef2, Eif4a1, Eif4h, Elavl3, Elf5, Elovl2, En1, Enah, Epcam, Epha4, Epx, Erich6, Ern2, Eya2, F2rl1, Fabp5, Fam107b, Fam131c, Fam168a, Fam168b, Fam171a2, Fam187a, Fam228a, Fam237b,
Fam72a, Fat2, Fat4, Fau, Fbxl22, Fcer1g, Fcgbp, Fgf18, Fgfr1, Fgfr4, Fndc8, Foxk2, Frey1, Frmd5, Frmpd2, Fst, Fxyd6, Fzd3, Gabra2, Gabrq, Gcgr, Gdf5, Gdpd2, Glce, Gnaq,
Gnb2, Gp1ba, Gpc1, Gpc2, Gpr150, Gpr21, Gpr61, Gprin3, Grm8, Grpr, Gsg1l, Gsx2, Has1, Helt, Henmt1, Hgfac, Hipk4, Hmgcs1, Htr1a, Idi1, Igfbp2, Igfbpl1, Igsf3, Il16, Il18rap,
Il1a, Inca1, Ip6k2, Iqcn, Irak4, Irx2, Itprid1, Ivns1abp, Jph4, Kash5, Kcna3, Kcnh5, Kcnj14, Kcnj5, Kcnk1, Kcnk5, Kcnk6, Kcnk9, Kcnq2, Kctd12, Kdm4a, Kdm6b, KIAA1549L, Kif26b, Kif3c,
Klhl10, Klhl34, Kmt5a, L1cam, L3mbtl1, Lamb3, Nrl, Ldha, Lepr, Lgals3, Lhcgr, Lhfpl5, Lhx6, Lhx9, Lingo2, Lipg, Lmo4, Lpar3, Lrp8, Lrrc46, Lrrc71, Lrrc74b, Lrrc8e, Ltb4r2, Ly6g5b,
Lyve1, Mab21l1, Magel2, Mal2, Map4k4, Mapk6, Marchf11, Marcksl1, Mast1, Medag, Mettl18, Mex3a, Mfap4, Mgam, Mgmt, Midn, Mims2, Misp, Mkrn2os, Mllt1, Mmel1, Mmp24, Mmp9, Moxd1, Mpped1,
Mrc1, Msh4, Mtch1, Mybpc1, Myoc, Nanos2, Napsa, Ncor2, Ndst1, Nefl, Nherf4, Nkain1, Nkx2-1, Nog, Nova2, Nox1, Npdc1, Npm2, Npnt, Nppc, Npy, Nr4a3, Nsd1, Nsd2, Ntng1,
Ntsr1, Nudt3, Nup210l, Nup62cl, Or4q3, OR7C2, Oxtr, P2rx2, Pacs2, Pak1ip1, Pappa, Parvg, Pcbp4, Pcdha1, Pcdha10, Pcdha3, Pcsk1, Pcsk9, Pde10a, Pde1b, Pdyn, Pdzd9, Pdzrn3, Pea15a, Pebp1,
Penk, Pf4, Pfkfb3, Phc2, Phf6, Phospho1, Pik3c2g, Pik3r3, Pik3r5, Piwil4, Pkd1l1, Pkhd1l1, Pla2g4a, Pla2g4c, Pla2g4e, Plag1, Pld5, Plppr3, Plxna4, Pnoc, Pogk, Porcn, Ppp1r10, Ppp1r14b, Pram1,
Prdm8, Prox1, Prr19, Prr22, Prr33, Prrc2a, Prrc2b, Psd, Psd2, Psma1, Ptchd4, Pgf, Ptgs1, Ptms, Ptov1, Ptpn23, Ptprf, Rab11b, Rab6b, Rack1, Rag1, Rarres1, Rasgrp4, Rbfox3, Rbm15b,
Reep1, Rexo1, Rgs9bp, Rgsl1, Rhov, Rims4, Cck, Rnf10, Rnf152, Rnf223, Ror2, Rpl15, Rplp0, Rplp2, Rps10, Rps19, Rps2, Rps3, Rsph1, Rspo1, Rspo2, Rspo3, Rsrp1, Rtl4, Rtn2,
Rundc3a, Sack1e, Samd14, Samd3, Saxo4, Sbf1, Sbk3, Scml4, Scn7a, Sco2, Scrt2, Sctr, Sema4c, Sema5a, Sema6d, Septin3, Septin9, Serpinf1, Serpinf2, Sp5, Sh3rf3, Shank1, Shb, Siglec1, Skor1,
Slc10a1, Slc10a4, Slc14a2, Slc15a3, Slc1a6, Slc29a4, Slc43a3, Slc4a11, Slc6a6, Slc9a2, Slco5a1, Sln, Smim41, Sntg2, Socs2, Sox12, Spata18, Spdef, Spem1, Spindoc, Srgap3, Ssbp3, Ssc4d, Ssu2, Stat3,
Stbd1, Stk32c, Stkld1, Stx11, Stxbp1, Styk1, Sytl1, Tac2, Tacc2, Tacr1, Tbc1d16, Tbx21, Tbxas1, Tcaf2, Tcf7l2, Tdrd12, Tekt5, Tenm4, Tesmin, Tet3, Tfcp2l1, Tgfb2, Tgm3, Thra, Timp1,
Tlr6, Tmem116, Tmem269, Tmem44, Tnfaip8l3, Tnfrsf11a, Tnfrsf18, Tnfrsf19, Tnni3, Tnrc6c, Traf3, Trhde, Trim28, Trim66, Trp53inp2, Trpm5, Trpv6, Tspan9, Tstd1, Ttc22, Ttc28, Ttc3, Ttll6, Tubb3, Tulp4,
Txnrd1, Ubald1, Ucp1, Ulk1, Upk1a, Upp1, Usp22, Vim, Vipr1, Vwa7, Wfikkn1, Wif1, Wiz, Wnt5a, Ywhag, Zbtb20, Zc3h12a, Zc3h7b, Zcchc14, Zfp532, Zfp664, Zfp704, Zfp740, Zfta, Zmiz1,
Zswim4

Study: GSE101239
